Set: TADA3
Species: Homo sapiens
Database: Harmonizome dataset CM4AI KOLF21J CRISPRi Gene Perturbation Atlas
Description: transcriptional adaptor 3. DNA-binding transcriptional activator proteins increase the rate of transcription by interacting with the transcriptional machinery bound to the basal promoter in conjunction with adaptor proteins, possibly by acetylation and destabilization of nucleosomes. The protein encoded by this gene is a transcriptional activator adaptor and a component of the histone acetyl transferase (HAT) coactivator complex which plays a crucial role in chromatin modulation and cell cycle progression. Along with the other components of the complex, this protein links transcriptional activators bound to specific promoters, to histone acetylation and the transcriptional machinery. The protein is also involved in the stabilization and activation of the p53 tumor suppressor protein that plays a role in the cellular response to DNA damage. Alternate splicing results in multiple transcript variants of this gene. [provided by RefSeq, May 2013] (NCBI Entrez Gene Database, 10474)
Set type: gene perturbation
Association: gene-gene perturbation associations by differential expression of gene A following perturbation of gene B
Measurement: gene expression by RNA-seq

Increased expression (204):
OCM, CLEC14A, SLC6A5, DNAAF1, RBM24, STOML2, OR14A16, ALG10B, PCDH12, SLC35G5, H4C12, OAZ3, LGALS12, ATP13A4, FAM3D, FGD2, TCHH, SLC30A2, ADGRE1, SLC30A4, UCN2, GJA10, ARSH, IL22RA1, TM4SF4,
RAX, GLUD2, TXNDC2, TNFSF10, RFPL3, RGPD1, PODN, CD180, FGF7, TMEM132C, EFNB2, NMUR1, MPP4, RPEL1, SP6, ABCC12, ATOH8, BFSP2, SPINK13, S100A1, TCP11, CRH, SMIM5, CTAG2, CARD16,
TMEM212, TEX53, SMLR1, CEACAM6, SCEL, GBP3, PLG, VSIR, FAM240B, TMEM271, TBXT, MSANTD5, SPDYE9, GARIN5B, CFAP276, LOC124902436, CIMAP1B, SPEM3, PROX2, FCMR, SBK3, RGS9BP, LIPK, SPMIP9, VSX2,
UROC1, GZMM, ARMS2, S100P, GSC, NR0B1, GDF7, LGSN, ASIC3, SOAT2, SDR16C5, CSAG1, SMIM32, HOXB1, OR52N4, WFDC6, SLC52A1, HAVCR1, SULT2A1, CYP4F22, TREH, SMR3B, ENTPD8, C2orf66, CYP1A1,
APOD, ZNF366, SPATA3, KRT9, CCDC154, KCNK3, HDAC1, VNN2, FOXE3, NUPR1, TRIM7, LGALS14, NKX6-3, TYR, REG1A, GPRC6A, CCDC70, GOLGA8T, GCGR, TCAP, PRR23A, IL19, SUPT20HL2, HLA-DQA1, TH,
TPPP3, SI, IBSP, PMP2, TEX38, CDCP2, GALNT4, PARD3B, MMP12, AGR2, OR10G3, FGF10, KCNJ15, APOL1, ISX, CYP3A43, GCSAML, PRSS54, MT1A, TBPL2, PRG2, OR3A1, ZC3H11B, AOC1, NEUROD1,
IL17B, NOVA1, HSPA5, GMNC, KYNU, GYG1, PRELID2, DPM2, COL13A1, PARD6G, WSCD2, TMC2, CELA2B, CRYZL1, WDR33, PCBP1, RHEBL1, SLC39A10, SCGB1A1, MUCL3, ITPKA, RDH12, HIGD1C, RBBP6, TMEM216,
ELMO3, COL8A1, STIM2, ELFN2, ADH6, ZNF565, SLC7A10, IKBIP, SIPA1, MED29, CFAP44, VIL1, BGLAP, DXO, RSAD1, PRKCB, DRAM2, RNF24, ARHGEF4, HIVEP3, FAM209A, MAP3K13, AHCTF1, PGRMC1, MRPS9,
PPAN, STK32C, SLC4A7, DNAJC3

Decreased expression (111):
- PIK3C2G (phosphatidylinositol-4-phosphate 3-kinase catalytic subunit type 2 gamma)
- NDNF (neuron derived neurotrophic factor)
- CATSPERD (catsper channel auxiliary subunit delta)
- SMAD9 (SMAD family member 9)
- CARM1 (coactivator associated arginine methyltransferase 1)
- SPACDR (sperm acrosome developmental regulator)
- THAP10 (THAP domain containing 10)
- ATG9B (autophagy related 9B)
- UTS2 (urotensin 2)
- IFIT2 (interferon induced protein with tetratricopeptide repeats 2)
- EXTL1 (exostosin like glycosyltransferase 1)
- SPATC1 (spermatogenesis and centriole associated 1)
- RSPH10B2 (radial spoke head 10 homolog B2)
- GRK7 (G protein-coupled receptor kinase 7)
- MTURN (maturin, neural progenitor differentiation regulator homolog)
- FEM1B (fem-1 homolog B)
- GPR75 (G protein-coupled receptor 75)
- SOST (sclerostin)
- EBI3 (Epstein-Barr virus induced 3)
- TMEM184A (transmembrane protein 184A)
- TPBGL (trophoblast glycoprotein like)
- MYOZ2 (myozenin 2)
- TMEM45B (transmembrane protein 45B)
- SLC28A1 (solute carrier family 28 member 1)
- LBHD1 (LBH domain containing 1)
- PCDHA7 (protocadherin alpha 7)
- IMPG1 (interphotoreceptor matrix proteoglycan 1)
- TSPAN8 (tetraspanin 8)
- DMRT1 (doublesex and mab-3 related transcription factor 1)
- SCRIB (scribble planar cell polarity protein)
- IDI2 (isopentenyl-diphosphate delta isomerase 2)
- PCDHGA9 (protocadherin gamma subfamily A, 9)
- QRFP (pyroglutamylated RFamide peptide)
- LOXHD1 (lipoxygenase homology PLAT domains 1)
- MRPL58 (mitochondrial ribosomal protein L58)
- PLAAT4 (phospholipase A and acyltransferase 4)
- ESPNL (espin like)
- ERFE (erythroferrone)
- SCNN1B (sodium channel epithelial 1 subunit beta)
- HTRA4 (HtrA serine peptidase 4)
- GRIN3B (glutamate ionotropic receptor NMDA type subunit 3B)
- MROH7 (maestro heat like repeat family member 7)
- STMN4 (stathmin 4)
- PDF (peptide deformylase, mitochondrial)
- TEX19 (testis expressed 19)
- FAM177B (family with sequence similarity 177 member B)
- TTC19 (tetratricopeptide repeat domain 19)
- NLRP1 (NLR family pyrin domain containing 1)
- WBP2NL (WBP2 N-terminal like)
- IRGQ (immunity related GTPase Q)
- LIFR (LIF receptor subunit alpha)
- CNP (2',3'-cyclic nucleotide 3' phosphodiesterase)
- EIF2AK4 (eukaryotic translation initiation factor 2 alpha kinase 4)
- ZNF660 (zinc finger protein 660)
- PRKCQ (protein kinase C theta)
- ATP6V1C2 (ATPase H+ transporting V1 subunit C2)
- PRDM6 (PR/SET domain 6)
- CCDC152 (coiled-coil domain containing 152)
- APOH (apolipoprotein H)
- GUF1 (GTP binding elongation factor GUF1)
- GPC2 (glypican 2)
- TADA3 (transcriptional adaptor 3)
- CHMP7 (charged multivesicular body protein 7)
- YBX2 (Y-box binding protein 2)
- KIF21A (kinesin family member 21A)
- SPTB (spectrin beta, erythrocytic)
- MCL1 (MCL1 apoptosis regulator, BCL2 family member)
- ESCO1 (establishment of sister chromatid cohesion N-acetyltransferase 1)
- FAM110B (family with sequence similarity 110 member B)
- HSPA1B (heat shock protein family A (Hsp70) member 1B)
- SSC5D (scavenger receptor cysteine rich family member with 5 domains)
- ONECUT1 (one cut homeobox 1)
- USP44 (ubiquitin specific peptidase 44)
- TULP2 (TUB like protein 2)
- STAMBPL1 (STAM binding protein like 1)
- BCO2 (beta-carotene oxygenase 2)
- GLB1L (galactosidase beta 1 like)
- ZNF536 (zinc finger protein 536)
- KCNMB1 (potassium calcium-activated channel subfamily M regulatory beta subunit 1)
- DPRX (divergent-paired related homeobox)
- XIAP (X-linked inhibitor of apoptosis)
- ZNF264 (zinc finger protein 264)
- PARP8 (poly(ADP-ribose) polymerase family member 8)
- ARRDC2 (arrestin domain containing 2)
- MRTFA (myocardin related transcription factor A)
- ZNRF2 (zinc and ring finger 2)
- GEM (GTP binding protein overexpressed in skeletal muscle)
- PCDHB10 (protocadherin beta 10)
- VCX3B (variable charge X-linked 3B)
- MST1R (macrophage stimulating 1 receptor)
- DCDC2B (doublecortin domain containing 2B)
- AKAP10 (A-kinase anchoring protein 10)
- RIPK1 (receptor interacting serine/threonine kinase 1)
- CHORDC1 (cysteine and histidine rich domain containing 1)
- GDI2 (GDP dissociation inhibitor 2)
- SMARCA1 (SNF2 related chromatin remodeling ATPase 1)
- TMEM120A (transmembrane protein 120A)
- DPYS (dihydropyrimidinase)
- TOP1 (DNA topoisomerase I)
- GNAO1 (G protein subunit alpha o1)
- RGPD8 (RANBP2 like and GRIP domain containing 8)
- DYDC2 (DPY30 domain containing 2)
- NAXD (NAD(P)HX dehydratase)
- RGMA (repulsive guidance molecule BMP co-receptor a)
- TANC1 (tetratricopeptide repeat, ankyrin repeat and coiled-coil containing 1)
- SPATA17 (spermatogenesis associated 17)
- CHMP2B (charged multivesicular body protein 2B)
- WIPF1 (WAS/WASL interacting protein family member 1)
- CNOT6L (CCR4-NOT transcription complex subunit 6 like)
- LUC7L2 (LUC7 like 2, pre-mRNA splicing factor)
- H2AC7 (H2A clustered histone 7)
